Organism: Rattus norvegicus
Source: Enrichr library DrugMatrix
Set type: genes differentially expressed in rat or human cells and tissues after a compound
Resource: https://ntp.niehs.nih.gov/drugmatrix/

Up-regulated or higher (237):
Hspa5, Rab11a, Cad, Pum3, Tgoln2, Ctsl, Rnps1, Osbpl9, Nsun2, Baat, Serpini2, Chchd4, Cisd3, Eif4ebp1, Litaf, Serpina3c, Rps8, Gsr, Ndrg1, Mknk1, Plpp5, Lgals3, Ube2f, Pgap6, Pdia4,
Mrps5, Arl8b, Wdr45, Comtd1, Fosl1, Vdac3, Xpo1, Gclm, Slc39a10, Abhd8, Smad5, Npc2, Zwint, Pelo, Herpud1, Cdkn1a, Cox5a, Wdr12, RGD1565157, Bri3, Alb, Tsku, Skap2, Tubb4b, Odc1,
Plin3, Abi1, Atp6v0b, Asns, G6pd, Slc48a1, Vps26a, Serp1, Paics, Srxn1, Ybx3, Ptgr1, Psmb4, Gsta2, Pef1, Oser1, Dus1l, Bzw1, Ube2z, Mapk6, Lamtor1, Gclc, Gpnmb, Eif2s1, Enpep,
Glmp, Ewsr1, Stip1, Akr7a3, Adsl, Hspa8, Fabp7, Anxa5, Nrg1, Glod5, Vps51, Ap1ar, Chordc1, P2ry2, Rwdd4, Gars1, Adm, Maml3, Pgk1, Lsm10, Tcp1, Vdac2, Tardbp, Ppp1r3c, Smim14,
Acy1, Yae1, Cyb5a, Eif2s2, Cd63, Slc6a9, Ybx1, Mgmt, Gstp1, Fkbp1a, Abcc4, Nqo1, Map2k1, Hspb8, Ufsp2, Uap1l1, Trnt1, Rad23b, Cyp3a23-3a1, Dennd5a, Uso1, Ap2m1, Msmo1, Abcf2, Pgam1,
Tmed7, Dnase2b, Ddit4l, Taldo1, Rps3a, Manf, Atp6v1a, Psmd5, Rbpms2, Fmo5, Nudc, Ephx1, Rpl29, Ssr2, Shmt2, Rpl10, Cisd1, Cidea, Papola, Kcna2, Tmed10, Stk10, Dohh, Ntmt1, Pgrmc1,
Clta, Dot1l, Mrto4, Bin1, Katnbl1, Sms, Nherf1, Plk2, Rps7-ps20, Cnn3, Ldha, Gtpbp2, Mrps18b, Secisbp2l, Rab6a, Tmbim6, Mgst1, Trir, Degs1, Tmem134, Abcc2, Ghdc, Sars1, Tmem150a, Casp7,
Gspt1, Cyp1a2, Chmp5, Ugt2b15, Adh1c, Klf4, Cyp1a1, Tbce, Eif3g, RGD1564906, Pabir1, Pdcd2, Nrbp1, Cltc, C1qbp, Tln2, Hsd3b7, Hmgcr, Psat1, Slc3a2, Akr1b15, Canx, Hadhb, Acox1, Cox17,
Afg3l2, Abhd2, Dgat2, Atp6ap2, Cyb5b, Rps17, Grn, Creg1, Egln3, Ccng1, Asic3, Abcf1, Zc3h15-ps3, Yars1, Dnajb9, Dnajc3, Hmox1, Prps1, Gnpnat1, Ran, Etf1, Timcc, Cnot10, Ugdh, Jagn1,
Osgin1, Nifk, Kmt2b, Slc39a4, Pfdn2, Vamp4, Psmd4, Stbd1, Ampd3, Pmm2, Sec22b, Naxd

Down-regulated or lower (363):
Pdlim5 Eci3 Sccpdh Dync1i2 Proc Bud31 F10 Prdx2 Hrg Micos10 C4bpb Tmem256 Tspan3 Rack1 Nipsnap3a Sod2 Maob Mgat1 Sod1 Nme3 Sox4 Crym Cldn3 Usp18 Bsg
Pnp Acta2 Plat Atp5f1a Selenbp1 Cops6 Stap2 Selenop Mxd4 Pnrc1 F5 Ca3 Btbd2 Selenow Map2k5 Dynll1 C2 Nrep Rnpep Trak2 Cog2 Decr1 Hnrnpk Clu Hsd17b6
Nisch Sdhb Slc4a4 Ubl3 Cd276 Tnfrsf9 Fth1 Ethe1 Ndufa3 Dstn Ebpl Wdr83os Atp5pb Hspe1 Pigr Nudt21 Acadm Sptbn1 Psme1 Esam Trim28 Myadm Nap1l4 Psme2 Epcam
Stat3 Sult1a1 Ccl2 Snrpel1 Bnip3l Carhsp1 Churc1 S100a16 Rnf130 Klf6 Bcas2 Alad Tgm2 Pttg1ip Rps19 Ammecr1l RGD1561181 Wfdc2 Kgd4 Gadd45a LOC685548 Cops9 Arl6ip5 Tram1 Palm2akap2
Upb1 Sft2d2 Tprg1l Tagln Urah Cstb Dync1li2 Ctsf Cav1 Nr2f6 Rarres2 Vps9d1 Pkig Pyroxd2 Zfand6 Psma4 Gpm6a Selenof Park7 Lsr Cfi Pkp2 Rpl39 Ndufb8 Rhoc
Manba Itm2c Cebpd C4bpa Rnase4 Lhpp Khk Mfge8 Gbe1 Cxcl16 Fhl2 Ube2l6 Mtarc2 Serf2 Tsc22d1 Dlc1 Gnb1 Pawr Tbca Rbp1 Nlgn2 Cpb2 Nme2 Acad8 Lcat
Nme1 LOC100910973 St3gal6 Mrfap1 Furin C18h18orf32 Rps20 Aldh3a2 Slc25a3 Tfrc Pah Spp2 Lcn2 Tars1 Pcbp1 Psmb10 Pkdcc Asgr1 Eif4g2 Hao2 Marcksl1 Irf7 Serpina3n C13h1orf115 Plbd2
Havcr1 Copz1 Acadvl Armc10 Cr1l Hmgn1 Atp5mc2 Eef1b2 Pdlim1 Cyp2c22 Zfp36l1 Apoa1 Glul Fndc3b Emc10 Ccz1 Cnp Col4a5 Immt Dio3 Adss2 Dpagt1 Ctnnal1 LOC120101643 Ccdc47
Plpp2 Slc12a7 Cd302 Calm2 Auh Psma6 Dab2ip Serpina10 Gusb Rnls Msrb1 Cxcl11 Slc22a18 Atp5mc3 Cdo1 Wdr1 Naxe Hmg20b Ilk Tm4sf4 Acadl Adtrp Plcg1 Mrps23 Hp
Net1 Ppp1r14a P4hb Prkd3 Cxcl9 Babam2 Rpl32 Col18a1 Nnt Atp5f1d Sorbs2 Cxxc5 Vkorc1 Apoa5 Gamt Rpl10a Sumo3 Bex3 Vtn Pdia3 Arf4 Tpm4 Cdc42 Cycs Stmn1
Cox7b Cdh1 Apoc1 Agrn Hadh Hnrnpa1 Swi5 Pfdn1 Mrps33 Cideb Tmem128 Rps10 Prdx4 Tle5 Ndufb11 Dusp3 Cnn2 Gc Nipsnap1 Sh3bgr Pon2 Mtmr11 Bmp1 Rpl23 S100a10
Copb2 Calm3 Snw1 UGT1A6 Lurap1l Gpx2 Rbbp7 Cox7a2l Rps11 Ywhah Ang Jun Btg2 Mal2 Mpnd Cdh17 Flna Cpne3 Hprt1 Ldhal1 Tmem176a Btf3 Ttyh3 Psmb3 Lrpap1
Hsbp1 Dnpep Lamtor2 Tagln2 Ccni Acta1 Gstm1 Nfe2l2 Tceal8 Rbis Depp1 Nupr1 Vmp1 Gypc Ei24 Tceal9 Ythdf3 Cd1d1 Tmem205 Tln1 Apoe Rnaset2 Cdc50a Echdc2 Mpc1
C9 Psmb9 Nubp1 Sert1 Ndufb5 Rps15 Znrf1 Cpn1 Ccn2 Apoa2 Cavin3 Psmc2 Nedd8 Plaat3 Csrp1 Dram2 Cp Rps6 Mif Sub1 Tpt1 Ddx42 Slc31a2 Tes Nedd4
Ndufa5 Pon1 Myh9 Serpinb9 Itih3 Orm1 Adora3 Tubb5 Txndc15 Ube2r2 Pfdn5 Ddx6 Tmem223

Gene list: Omeprazole-400 uM in DMSO-Rat-Primary rat hepatocytes-1d
